Organism: Homo sapiens
Source: Harmonizome dataset Tahoe Therapeutics Tahoe 100M Perturbation Atlas
Set type: drug perturbation
Association: gene-drug perturbation associations by differential expression of gene following drug perturbation
Measurement: gene expression by RNA-seq

Increased expression (100):
- TRIO (trio Rho guanine nucleotide exchange factor)
- PRELID2 (PRELI domain containing 2)
- KAZN (kazrin, periplakin interacting protein)
- ZCCHC7 (zinc finger CCHC-type containing 7)
- ROBO1 (roundabout guidance receptor 1)
- SDC4 (syndecan 4)
- COL1A1 (collagen type I alpha 1 chain)
- PLOD2 (procollagen-lysine,2-oxoglutarate 5-dioxygenase 2)
- PARD3 (par-3 family cell polarity regulator)
- TPT1 (tumor protein, translationally-controlled 1)
- ZC3HAV1 (zinc finger CCCH-type containing, antiviral 1)
- CDH13 (cadherin 13)
- AHNAK (AHNAK nucleoprotein)
- DDX1 (DEAD-box helicase 1)
- ATXN1 (ataxin 1)
- HNRNPA2B1 (heterogeneous nuclear ribonucleoprotein A2/B1)
- THRAP3 (thyroid hormone receptor associated protein 3)
- OGA (O-GlcNAcase)
- TNS3 (tensin 3)
- DCBLD2 (discoidin, CUB and LCCL domain containing 2)
- HSP90AB1 (heat shock protein 90 alpha family class B member 1)
- ZEB1 (zinc finger E-box binding homeobox 1)
- LPP (LIM domain containing preferred translocation partner in lipoma)
- ETV6 (ETS variant transcription factor 6)
- ANO6 (anoctamin 6)
- LRBA (LPS responsive beige-like anchor protein)
- ANKRD17 (ankyrin repeat domain 17)
- FMNL2 (formin like 2)
- AGAP1 (ArfGAP with GTPase domain, ankyrin repeat and PH domain 1)
- SRSF11 (serine and arginine rich splicing factor 11)
- ANTXR2 (ANTXR cell adhesion molecule 2)
- YEATS2 (YEATS domain containing 2)
- ITGAV (integrin subunit alpha V)
- DST (dystonin)
- MSI2 (musashi RNA binding protein 2)
- EXOC4 (exocyst complex component 4)
- SPTBN1 (spectrin beta, non-erythrocytic 1)
- VEGFC (vascular endothelial growth factor C)
- PSD3 (pleckstrin and Sec7 domain containing 3)
- TMSB4X (thymosin beta 4 X-linked)
- ZMYND8 (zinc finger MYND-type containing 8)
- HERC4 (HECT and RLD domain containing E3 ubiquitin protein ligase 4)
- NKD1 (NKD inhibitor of Wnt signaling pathway 1)
- SYT1 (synaptotagmin 1)
- NPM1 (nucleophosmin 1)
- NAV1 (neuron navigator 1)
- ZBTB20 (zinc finger and BTB domain containing 20)
- PPFIBP1 (PPFIB scaffold protein 1)
- NALF1 (NALCN channel auxiliary factor 1)
- SAMD4A (sterile alpha motif domain containing 4A)
- SOD2 (superoxide dismutase 2)
- VCL (vinculin)
- ANKRD11 (ankyrin repeat domain 11)
- AFDN (afadin, adherens junction formation factor)
- OXSR1 (oxidative stress responsive kinase 1)
- NCOR1 (nuclear receptor corepressor 1)
- COL7A1 (collagen type VII alpha 1 chain)
- RERE (arginine-glutamic acid dipeptide repeats)
- RAD51B (RAD51 paralog B)
- P4HA2 (prolyl 4-hydroxylase subunit alpha 2)
- FAM20C (FAM20C golgi associated secretory pathway kinase)
- IGFBP7 (insulin like growth factor binding protein 7)
- GLS2 (glutaminase 2)
- WAC (WW domain containing adaptor with coiled-coil)
- PHF14 (PHD finger protein 14)
- GPBP1L1 (GC-rich promoter binding protein 1 like 1)
- CTNNA1 (catenin alpha 1)
- WNK1 (WNK lysine deficient protein kinase 1)
- UBR5 (ubiquitin protein ligase E3 component n-recognin 5)
- ESYT2 (extended synaptotagmin 2)
- SDK1 (sidekick cell adhesion molecule 1)
- MAML2 (mastermind like transcriptional coactivator 2)
- ZFAND3 (zinc finger AN1-type containing 3)
- SDC2 (syndecan 2)
- FNIP1 (folliculin interacting protein 1)
- BRAF (B-Raf proto-oncogene, serine/threonine kinase)
- HMGA2 (high mobility group AT-hook 2)
- WAPL (WAPL cohesin release factor)
- IGF2BP3 (insulin like growth factor 2 mRNA binding protein 3)
- MGAT5 (alpha-1,6-mannosylglycoprotein 6-beta-N-acetylglucosaminyltransferase)
- FRMD4A (FERM domain containing 4A)
- HOOK3 (hook microtubule tethering protein 3)
- SENP6 (SUMO specific peptidase 6)
- MYO10 (myosin X)
- MYH9 (myosin heavy chain 9)
- KIRREL1 (kirre like nephrin family adhesion molecule 1)
- BMPR2 (bone morphogenetic protein receptor type 2)
- MYOF (myoferlin)
- PTK2 (protein tyrosine kinase 2)
- PPP6R3 (protein phosphatase 6 regulatory subunit 3)
- WRN (WRN RecQ like helicase)
- POLA1 (DNA polymerase alpha 1, catalytic subunit)
- SIPA1L1 (signal induced proliferation associated 1 like 1)
- AKAP12 (A-kinase anchoring protein 12)
- MAP4K4 (mitogen-activated protein kinase kinase kinase kinase 4)
- VPS41 (VPS41 subunit of HOPS complex)
- BPTF (bromodomain PHD finger transcription factor)
- PDSS2 (decaprenyl diphosphate synthase subunit 2)
- WTAP (WT1 associated protein)
- HNRNPA1 (heterogeneous nuclear ribonucleoprotein A1)

Decreased expression (100):
GAPDH, IGFBP3, NDRG1, FTH1, HSP90B1, TMSB10, FTL, TGFBI, VIM, LOX, B2M, LOC112694756, MAP1B, ITGA3, SERPINE1, KMT2E, HILPDA, ZNF292, PKM, MT2A, LMAN1, POTEF, ENO1, HLA-A, RYBP,
PDIA3, ZNF395, RPL28, ADM, SLC39A14, PFN1, TRA2A, WASF2, ERO1A, CALR, LGALS1, CCNI, MARCHF6, SPARC, SEC31A, NAMPT, ANKRD37, COL6A1, STC1, ECE1, TPI1, RABGEF1, BHLHE40, S100A10, SERPINE2,
FKBP10, GNAS, MEF2A, COPB2, CAV1, CD99, ITM2B, BSG, SQSTM1, CCNL1, RPL5, RAB7A, AKAP9, GPBP1, SLC2A3, CD44, TAGLN2, TGDS, EPAS1, PHLDA1, MAP1LC3B, ARL6IP1, AP2B1, PPDPF, SHC1,
FNDC3A, GFPT1, ACBD3, PDIA6, UGP2, TTC3, TLN1, SETD5, EPRS1, HLA-C, HSPD1, FNDC3B, NMD3, RRBP1, TMBIM6, GOLGA4, CAPZA2, TIMP2, ERLEC1, HIP1, CST3, TFRC, GRID1, ARRDC3, UBXN4

Gene list: Rimonabant (Hydrochloride)_SW 1088
Rimonabant (Hydrochloride) perturbation in SW 1088 cell line (Tahoe Therapeutics)
